Organism: Mus musculus
Source: Enrichr library Ligand Perturbations from GEO
Set type: genes differentially expressed after treatment with a ligand
Resource: http://www.ncbi.nlm.nih.gov/geo/

Up-regulated or higher (282):
1200015M12Rik, 1200016E24RIK, 3930401B19Rik, Susd6, Morf4l1-ps1, Abcb1b, Abcc1, Abhd4, Acod1, Adam8, Aen, Agpat5, Akr1b8, Ampd2, Ank, Antxr2, Arhgef7, Atp1b3, Atp2a2, Bax, BC094435, Bcap29, Blcap, Blvrb, Bscl2,
Btg1, Calr, Calu, Carhsp1, Cat, Ccdc107, Ccl3, Ccl4, Ccnd1, Ccng1, Cd14, Cd302, Cd53, Cd74, Cdc42se1, Cdk2ap2, Cdk5rap3, Cdkn1a, Cebpa, Cers2, Cfp, Cggbp1, Chordc1, Cited2, Clcn3,
Clec4d, Clec4e, Clec4n, Clptm1l, Copa, Cope, Creld2, Csf1r, Ctsl, Cxcl2, Cybb, D17H6S56E-5, Dad1, Dcxr, Ddit3, Ddit4, Dnajb11, Dnajb9, Dusp1, Dusp6, Dvl1, E430024C06RIK, Eea1, Egr1, Ehd1,
Ei24, Ell2, Ephx1, Ercc5, Ero1a, Ets2, Exoc4, Fam13b, Fas, Fasn, Fos, Foxo3, Frrs1, Fth1, Gadd45a, Gas6, Gcsh, Glipr1, Gm11847, Taf9-ps, Gm13363, Gm13430, GM19420, Gm19579, GM2485,
Gpr84, Gripap1, Gsto1, Gstp1, H2bc13, H2bc4, H3f3b, Hacd2, Herpud1, Hilpda, Hmga1b, Hmga2, Hsp90b1, Hspa5, Hsph1, Hyou1, Icam1, Idh1, Ier3, Ifitm6, Ik, Il13ra2, Il17ra, Isyna1, Itm2c,
Jdp2, Jund, Kcnn4, Kdelr2, Kdm2b, Krr1, Krtcap2, Lyz1, Lyz2, Manf, Marcksl1, Mboat1, Mboat7, Mcl1, Mdm2, Mlec, Mob1b, Mt1, Mt2, Mycn, Nadk, Naf1, Ndufa2, Neat1, Nfkbia,
Nfkbie, Ninj1, Nlrp3, Nrp2, Nt5dc2, Nucb2, Nudcd2, Nupr1, Nvl, Odc1, Osbp, Osgin2, Ostc, P2ry6, P4hb, Pacsin2, Paip2, Pdcd4, Pde4b, Pdia3, Pdia5, Pdia6, Phlda3, Pigf, Pla2g4a,
Plaur, Plek, Plekho2, Plk2, Plxnb2, Pmaip1, Ppia, Ppib, Ppt1, Prdx1, Prdx5, Procr, Pros1, Pstpip2, Ptk2b, Ptp4a3, Pycr2, Rabac1, Raet1a, Ralgds, Rbpj, Rcn1, Retsat, Rnf145, Rnf149,
Rpl13, Rpl31-ps17, Rpl38, Rpl39, Rpn1, Rpn2, Rps12, Rps15a, Rps27a, Rps27l, Rps5, Rrbp1, S100a11, Saa3, Sash1, Sat1, Scamp1, Sdc4, Sdf2l1, Sec16a, Selenos, Serp1, Sf3b3, Sh3bp5l, Slc16a1,
Slc19a2, Slc2a1, Slc30a4, Slc33a1, Slc35b1, Slc39a7, Slc3a2, Slc4a7, Slc7a11, Slfn4, Smim14, Smim3, Sod2, Spcs2, Spcs3, Spp1, Spred1, Sqor, Sqstm1, Srgn, Srm, Srrm2, Srxn1, Ssr2, Ssr3,
St3gal6, Stap1, Stt3a, Supt6, Surf4, Tes, Tgoln1, Tlr2, Tm6sf1, Tmbim1, Tmbim6, Tmed2, Tmed3, Tmed9, Tmem131, Tmem39a, Tmem50b, Tnf, Tnfsf9, Trp53inp1, Ubr5, Ugt1a10, Upf1, Uso1, Utp4,
Vasp, Wnk1, Wsb1, Ybx3, Ywhaz, Zmat3, Zranb2

Down-regulated or lower (318):
Erg28, 1110004F10Rik, Hpf1, 2810025M15Rik, Vsir, Wdr87, Vps35l, Abcg1, Acaa1b, Acaa2, Acat1, Acat2, Acat3, Acp5, Acss2, Actb, Actg1, Adss1, Aifm1, Aig1, Aldh9a1, Aldoc, Alox5ap, Alyref2, Anapc15,
Angpt2, Anpep, Anxa4, Ap3s1, Apex1, Apobec1, Apool, Arhgap9, Arpc1b, Atf3, Atg9b, Atp5f1a, Atp5f1b, Atp5me, Atp5mf, Atp6v1b2, Atp6v1c1, Atp6v1f, Bcar3, Bhlhe40, Blnk, Blvra, Bnip3, Bnip3l, Bri3,
Cadps, Camk1, Capg, Casp1, Ccdc90b, Ccna2, Ccnb1, Ccnb2, Cd180, Cd200r1, Cd28, Cd9, Cdc25b, Cenpa, Cerk, Cetn3, Chmp2a, Chp1, Chst10, Cipc, Ckb, Cldn11, Clec4a2, Clec7a, Clta,
Cmtm3, Coq7, Crip1, Csnk2b, Ctnnb1, Cuta, Cyp2s1, Cyp51, Dazap2, Dbi, Dhcr7, Dhrs3, Dld, Dlg3, Dnmt3a, Dpp7, Dynll1, Dennd11, Ebp, Ech1, Echdc3, Echs1, Eepd1, Eif1b, Eif2s3y,
Elovl1, Elovl5, Emg1, Eno2, Eno3, Erp29, Etfa, Etfb, Fabp3, Fabp4, Fabp5, Fads1, Fads2, Fam167b, Fbxo8, Fdft1, Fdps, Fis1, Fh1, Frmd4b, Fyb1, Galk2, Gask1b, Gba1, Gins1,
H3f5, GM20249, Mthfsl, Gm2710, Gm5526, Ncoa4-ps, Gm8615, Gmnn, Gnpda1, Got1, Gpx1, Grn, Gstm1, Gyg1, H1f0, H2-L, H2-T23, H2-T24, H3f3a, Hat1, Hexa, Hexb, H2ac23, Hmgcs1, Hnrnpd,
Hnrnpf, Hpgds, Htra2, Hyal1, Idh2, Idi1, Ifi202b, Ifi27l2a, Ifi30, Ifi44, Il7r, Itgax, Jpt1, Klf10, Klra3, Lat2, Ldha, Lgals1, Lgmn, Litaf, LOC100505168, Lpcat3, Lrpap1, Lrrc41, Lsm2,
Lss, Mgst3, Mif, Mrpl12, Mrpl16, Mrpl18, Mrpl48, Mrps15, Mrps18a, Mrps26, Mrps6, Ms4a6b, Ms4a6c, Ms4a6d, Msmo1, Msto1, Mtmr10, Mvd, Mvk, Myl6, Naa10, Naa20, Ndufa13, Ndufb10, Ndufb7,
Ndufb8, Ndufs1, Ndufs2, Ndufs7, Ndufs8, Ndufv3, Nipsnap2, Nqo2, Nsdhl, Nudt21, Nuf2, Oas1a, Oaz1-ps, Ostf1, Oxct1, Pacrg, Pakap, Pbdc1, Pbk, Pcna, Pcyt2, Pfn1, Pimreg, Pira1, Pirb,
Pld4, Plekho1, Plgrkt, Plin2, Pltp, Plxdc1, Pmpcb, Pmvk, Ppp1ca, Prdx3, Prps1, Psap, Psenen, Psmb10, Psmb6, Psme1, Pttg1, Rab31, Rab9, Rabep1, Ramac, Ranbp1, Rasa3, Rcc2, Rdh11,
Rfc2, Rgs10, Rgs2, Rhoa, Rhox5, Rilpl2, Rin2, Rnh1, Rpia, Rpl22l1, Rsu1, Ryr1, Sc5d, Scarb1, Scd1, Scd2, Sdhb, Sdhc, Serpinb6a, Sesn1, Skap2, Slc16a7, Smdt1, Snhg5, Spdl1,
Sqle, Srebf1, St6gal1, Stard4, Stk38, Stmn1, Stx4a, Stx7, Sucla2, Surf1, Tceal9, Tecr, Tep1, Tk1, Tkt, Tlr7, Tm7sf2, Tmem106a, Tmem141, Tmem144, Tnfsf12, Tnfsf13, Tomm40l, Tpi1, Trappc1,
Trip6, Tuba1a, Tuba1b, Tubb5, Tubb2a, Uap1l1, Ube2c, Ubxn1, Uchl3, Ucp2, Ugdh, Uqcrc1, Uqcrc2, Uqcrfs1, Vat1, Vdac2, Vps28, Wdr1

Set: estradiol_mouse_BAL cells_GSE52649_ligand:95
Study: GSE52649
